CPC013 NPC 24H-BRD-K50140147-10.0
Homo sapiens, Enrichr library LINCS L1000 Chem Pert

Set type: genes differentially expressed after treatment with a drug or compound
Resource: https://clue.io/

Up-regulated or higher (67):
ADK, ADRA1A, AK2, AP1S1, ARHGEF6, ASMTL, ATP6V1E1, BAZ2A, C1orf116, CACNG4, CACNG5, CCND2, CDC42, CEP104, CEP76, CLN3, CLN5, CPD, CTTN, DNAJB2, DUSP6, EXT1, FAM234B, FBLN2, FBXW10B,
HACL2, HMGA2, IDUA, IL16, INF2, ING1, ITGA5, ITGA6, ITGB1BP1, ITSN1, KAT2B, KIRREL1, LAP3, LOX, LRPAP1, MAP2K2, MBNL1, MEIS3P1, MIS18A, MLNR, MT1G, NBR1, NCR3, NPAS2, ODR4,
OTOF, P4HA2, PGRMC1, PTMA, PTPRF, RBMS1, SIGLEC8, SNTB2, SPICE1, TAF6, TAPBPL, TBC1D1, TCF12, TG, XK, ZNF10, ZNF395

Down-regulated or lower (60):
ABCC3 ADCY2 ADGRB1 AGRN ALDOB ALOXE3 APOE ARHGAP25 ASMTL-AS1 BAHD1 BCAT1 BCLAF1 BEND5 BTC BTK C6orf62 CACNB1 CACNB2 CALCRL CBX8 CCND3 CD7 CD84 CDKL1 CXCR4
DHRS2 DLEC1 DUSP4 EGR1 EPOR ESS2 ETS2 FAM149B1 FEZ2 FOXO3 GDF10 GFRA2 GMNN GYPA HMBS HMGCR HMGCS1 HNRNPL IFI44L KCNK5 KEAP1 KHDC4 LSM14A LSR MCM3
NALF2 NPR2 NUP188 OPLAH POU4F3 PSD4 SMC4 TFDP1 URI1 ZNF586
